LJP007 HEPG2 24H-dinaciclib-10
Homo sapiens, Enrichr library LINCS L1000 Chem Pert

Set type: genes differentially expressed after treatment with a drug or compound
Resource: https://clue.io/

Up-regulated or higher (68):
ADD3, ALDOA, AMFR, AP3S1, APOLD1, ATOX1, C2CD2, C6orf62, CCL5, CCR7, CD3D, CD47, CEP70, CHI3L1, CTSD, CXCL10, CXCL11, EGR1, EPCAM, ERLIN2, FAM117A, FMO2, FOLR1, FOXF1, G0S2,
GFPT2, GUCY1A1, HEG1, HERC5, HEY1, HSPB8, ID4, IFITM1, IL2RG, ISG15, KCNMA1, LAMP3, LDHB, LGALS1, LILRB4, LOC100286895, LTBP1, MARCHF8, MDFIC, MSX1, MXI1, NIBAN1, NLRP2, NR2F1, NR3C1,
PLA1A, PLVAP, RAD51C, RBP1, RPS4Y1, RRAGD, RRS1, RSAD2, SCD5, SCPEP1, SERPING1, STC1, TARP, TCTN1, TFDP2, TKTL1, VIM, WARS1

Down-regulated or lower (71):
TUBB4B MTUS1 ST6GAL1 TYMS L1CAM TUBA4A TXLNA SACM1L CDC20 HSPA8 EBP PCLAF XIST SMC1A CD24 CRK MCAM TRIM16 SH3BP4 TSPAN13 HMOX1 TGFBR2 SCAND1 POU2AF1 CEBPA
CCNA2 SLC16A3 NR2F2 TGFBI IDI1 MARCKS RBP4 MAFB NOP56 HMGCS1 AKR1C2 AKR1C1 EFNA1 TIMM9 CYTL1 ATP1B1 HSPH1 RNPS1 RRP1B CLTA TUBB3 S100P QPCT CHORDC1 ALDH1A1
VCAN TOP2A JUP EIF1AX PSD3 PTPRK ASS1 MELK DNAJA1 AKR1B10 ARPP19 PCNA USP22 CLTC IGLL1 H2AZ1 STAP1 TRIM2 SERPINB5 DDX3X TUBB2A
